Organism: Homo sapiens
Source: CM4AI KOLF21J CRISPRi Gene Perturbation Atlas, Harmonizome

Up-regulated genes (251):
ABCA8, ABCG8, ACP6, ACTG2, ACTR3, ADAD2, ADAM21, ADAMTSL5, ADGRG3, AGAP2, AGXT2, ALDH3A1, ALLC, ALOXE3, AMER2, AMN, ANO3, APOC4, APOL1, ARGFX, ARHGAP40, ARL5C, ASB11, ASB4, ASPDH,
ATP6V0D2, AWAT1, B3GALT2, BFSP2, BMP5, BPIFB1, BTNL2, C10orf71, C1QL4, C1QTNF9B, C20orf202, CABP4, CBLIF, CCR8, CD19, CD200R1, CD300LF, CFAP97D2, CHRNB4, CHRND, CHST2, CLEC6A, CLN3, CMTM2, COL19A1,
COLEC10, COLGALT1, CPA1, CRB1, CXCR2, CYP2W1, DBH, DDX4, DDX53, DGKG, DMXL2, DNAAF19, DNAJC5B, DNAJC5G, ECM1, EDAR, EGFLAM, EGR3, ENTHD1, ERLIN1, ERVFRD-1, ESF1, ETV7, EXOC3L1, EXTL1,
FAM161B, FAM221B, FAM25C, FAM9C, FGF4, FGF8, FGL2, FNDC1, FSD2, FUT5, GAB3, GABRR2, GAD1, GALNTL5, GALR2, GARIN1A, GEMIN8, GJA10, GLYAT, GLYCTK, GNL1, GPR176, GPR62, GSDMB, H2AC20,
H2BW1, HBA2, HEPHL1, HERC6, HES7, HRH1, HSD3B7, IFT172, IGFL3, IL1A, IL36R, IL37, IL5, ISG20L2, ISL2, ITGB2, KCNA5, KCNE1, KCNH5, KCNK2, KCNN4, KIAA1755, KLHL6, KLK5, KRT80,
KYNU, LBHD1, LGALS4, LGALS7B, LGR5, LMOD2, LOC114841035, LOC122319696, LOC124903372, LRRC15, LRRC38, LRRC43, LYZL4, MAGEA4, MLF1, MS4A15, MSMP, MTNR1B, MUCL1, MXRA8, MYOC, NCF2, NEU4, NFAM1, NPIPB9,
NR0B1, NRGN, NUP62CL, OLFM4, OLIG2, OR2L2, OR52E5, OR52N5, OR5A1, OR6B1, P2RY6, PAX6, PAX7, PCDH12, PER3, PHF24, PI16, PLA2G2C, PLOD1, PLXNA1, PNLDC1, PRB1, PRG2, PRKD3, PRRT4,
PRSS55, PTGER2, PTGS2, PTK6, PTP4A1, PTPN4, RAPSN, RARRES2, RAX, RCCD1, RGS8, RIMBP2, RMDN1, RPA2, RPL37A, RRH, RTN4RL1, S100G, SAMD15, SCG2, SEC14L6, SEC31B, SELENOK, SEMA5B, SERPINA10,
SERTM1, SF3B3, SHISA7, SIK1, SLC22A7, SLC22A9, SLC35A1, SLC38A8, SLC38A9, SLC4A1, SLC6A2, SP5, SPAG5, SPATA22, SPDYC, SPEF1, SPINK13, SPINK6, SRGN, ST18, STARD3, STATH, STING1, SUN3, TBC1D3L,
TECTA, TEX26, TGDS, TMC4, TMEM140, TMIGD3, TMPRSS11D, TNFRSF6B, TNFSF13B, TPTE, TRADD, TRIM36, TTLL13, UBE2L5, UBXN10, UPK3B, VAPB, WIZ, YWHAE, ZBTB34, ZDHHC11B, ZDHHC2, ZFP14, ZNF263, ZNF575,
ZNF681

Silenced gene: BTBD3
